transfection with siRNA targeting metastasis suppressor MAP2K4 GSE53668 mcf7:248
Homo sapiens, Enrichr library MCF7 Perturbations from GEO

Study: GSE53668
Set type: genes differentially expressed in MCF7 cells after a perturbation
Resource: http://www.ncbi.nlm.nih.gov/geo/

Up-regulated or higher (451):
ASS1, TMED7, RPS9, DEPDC1B, RPA3, RNASEK, NDUFS6, GALNT7, ANP32A, SEC61G, UQCRB, SLC25A43, TPRKB, TM9SF2, CTSH, MRPL36, AZIN1, RND3, SUCO, TMEM167A, FMR1, TMEM123, PSMC1, EEF2, ATP6AP1,
S100P, MITD1, CHMP2B, KDELR2, PSMA4, PMEPA1, ZFAS1, MTPN, KRT80, RPP40, MGST1, ATP5ME, APPBP2, SELENOS, BAMBI, SRP19, ANXA2, BLOC1S2, PCNA, EIF4G2, CLDN7, POLE3, VAMP8, SLC25A32, STAG2,
CIAO2A, TMA7, SKA2, YME1L1, CMPK1, CYC1, POLR2H, SYNCRIP, TPD52L2, EIF3M, MRPL10, ACTR3, KTN1, SNRPB2, MT-ND6, SSR1, ATP6V0D1, MIR21, MRPS21, KLF10, DARS1, PABPC4, PSMC6, CYP1B1, PARK7,
PDLIM1, SEMA3C, BOD1, POLR2K, ISOC1, SLC3A2, FTH1, EIF1AX, DDIT4, UGP2, SUCLA2, SLC25A46, SRSF6, GMFB, HNRNPC, AMZ2, SSR4, NUCLEOLIN, LASP1, USP32, ABCE1, DSTN, PRMT6, TXNDC9, PPA1,
JTB, SERINC1, FLNA, UBE2E3, KCTD3, NQO1, ATP5MK, AMD1, PTP4A1, TRIM16, DDX21, GOLPH3, PSMG2, LYPLA1, BZW1, RPL17, ASNSD1, ISCU, ENO1, BZW2, DNAJB9, IARS1, TARS1, COX7B, RPS13,
B2M, MCM6, NRIP1, SULF2, PSMD12, CAPZA2, NSA2, UBL3, BMI1, SEM1, PSMA1, TMEM14B, NAXE, EIF3H, POMP, DPM1, NOP58, LOC728825, PRDX4, FTH1P5, HEXB, TMEM258, PLOD2, CD164, TOPORS,
CAP1, MRPS28, MICU2, IFITM3, RPL19, EMC2, ATP5PO, SOD1, PTP4A2, ARL8B, HNRNPDL, RASGRP1, UTP3, ITGAV, PDCL3P4, HACD2, MRPL3, MRPL32, TMEM38B, RPL36, YWHAQ, NAA50, YWHAG, GARS1, CSE1L,
NET1, ISG15, S100A11, PRDX1, TKT, NHP2, ELOC, RAN, CYCS, MAPK6, PLEKHF2, TXN, LOC100506847, RAB5A, NMD3, ZNG1A, SEC23A, MORF4L1, PPT1, SMIM26, NACA4P, TOP2B, HMGN3, SSBP1, CNIH1,
ME1, RPS6KB1, TMBIM6, SEC23B, UQCRQ, PHLDA2, RPS25, FUT8, LXN, CAPZA1, YWHAZ, SH3BGRL, SPCS1, CYP51A1, RSL24D1, OTUD6B, TAGLN2, NOL11, UNG, GGH, ZNG1F, SMIM15, PGAM1, DNTTIP2, EEF1A2,
MFSD1, PRELID1, UBA2, PFN1, RPL4, MYO1B, ASAH1, CLIC1, SETP4, RAP1B, TOMM6, ANXA2P2, HNRNPH1, ZNF146, SLC12A2, SELENOF, EIF2A, SRI, HSPE1, EIF5, EXOSC8, TBK1, HTATIP2, WWP1, ARPP19,
NIPSNAP2, KPNA2, DNAJC15, DEK, ENOPH1, PSMC4, POLR1D, SNX6, OSTC, SCOC, GTPBP4, TMEM64, SDCBP, SRSF7, PLK2, RPL7L1, CCNG1, MAL2, MSMB, UQCRFS1, MRPL50, CMC1, EAPP, PTMAP5, H2BC12,
SLC25A24, PHB1, PTTG1IP, BCAS2, NDUFA1, RTN4, AKR1C1, CEP55, PRDX5, TDP2, PARD6B, RBMX, DYNLT1, NDUFS8, PTRH2, TMEM106C, SLC25A6, TUBA1A, MEST, SF3B1, SEC11A, USP32P2, DNAJA1, MMADHC, MATR3,
NDUFB11, SNHG19, RHOC, IER3, RPS8, HEATR6, PCNP, ZC3H15, PSMC5, BAG3, BTG1, EIF3E, PRDX6, PSMB5, LAPTM4B, PPIL1, SSB, TXNRD1, PPP1CC, HARS1, CHURC1, RAB6C, DBF4, STARD7, RAP2C,
PFDN4, SRSF5, CEBPB, EIF1B, SPPL2A, ARPC1B, MT-CO3, RPL26, MORF4, GDE1, TRAM1, GNG5, RACGAP1, LAMTOR1, RPL36AL, EIF3I, GAS5, LYSET, GDI2, RARS1, COPS5, PSMC3, RPS14P3, TBCA, HIF1A,
GCSHP5, BTBD1, BIRC2, YIF1A, NEDD8, RTRAF, RPL22L1, PSMD10, C1QBP, RNF11, NRAS, DLD, GNAI3, RBBP8, DDX1, MRPL15, ANXA3, CD24, CEACAM6, ABRACL, OLA1, BCAS3, TOMM7, GPX4, PSMA6,
KYNU, TMED2, CHCHD1, NAP1L1, XPOT, QARS, THOC7, ZMPSTE24, PSMB3, TMEM14C, ATP5PF, COX5B, TMEM126A, NAE1, CUTA, RAD21, KPNB1, CBX3, CTNNAL1, TVP23B, TMX1, NDUFV3, TATDN1, ATP1B1, MDH2,
INTS13, ATP5F1B, PNRC1, REEP5, ANXA7, GPI, PFDN5, PSMG1, KRT10, BASP1, LINC00052, LAMTOR5, CHCHD2, TPD52, NPTN, ETFA, ARL6IP1, TAX1BP3, DCAF13, PSAP, LTA4H, RPN1, CMTR2, COXFA4, HNRNPK,
NDUFC1, GNG10, NARS1, VAMP7, ATP5F1E, MSMO1, RNF114, PDCD10, CCNC, ITM2B, SNRPE, SNHG8, AUP1, LRR1, PNMA1, CSRP1, NME1, SLC7A5, STRAP, DCPH1, ACTL6A, NDUFB9, EEIG2, NEK7, AHCY,
PHB2

Down-regulated or lower (149):
ACTG1 AGR2 AGR3 ALCAM ANP32B ATP6V1A CA2 CD9 CDH1 CDK1 CDK2AP1 CELSR2 CEP15 CKS2 COL21A1 COX6C DCAF6 DIABLO DSP DYNC2I2 EEF1A1 EEF1A1P9 ELF1 EMP2 EVL
FAU FEN1 GAPDH GATA3 GLRX2 GNAS GPRC5A H2AC19 H2AZ1 H3-3B H3P6 H4C3 HMGN1 HMGN2 HNRNPA3 HNRNPAB HSPA1B HSPB1 HUWE1 ID1 KIF20A KRT18 KRT19 LINC00992 LMNB1
LPCAT1 MGP MIR1244-3 MRFAP1 MT-ATP6 MT-CO1 MT-CO2 MT-ND2 MT-ND3 MT-ND4 MYL12B MYL6 MYO5C NACA NBPF11 NBPF14 NDUFAB1 NDUFB3 NDUFS5 NPM1 PABPC1 PCBP1 PCLAF PIM3 POLR3K
PPIA PRC1 PRKAR1A PTMA RAB31 RACK1 RNASEH2A RPL12 RPL13AP6 RPL23A RPL24 RPL30 RPL32 RPL34 RPL35 RPL36A RPL37A RPL39 RPL41 RPL6 RPL7A RPLP0 RPLP1 RPS14 RPS15
RPS15A RPS16 RPS17 RPS18 RPS19 RPS2 RPS20 RPS21 RPS24 RPS27 RPS29 RPS3A RPS4X RPS7 RPSA RRM2 SEC13 SET SETD1B SFXN2 SLC25A5 SLC39A6 SLC6A14 SMIM14 SPINT2
SRP9 SRRM1 TBC1D9 TCEAL3 TFF1 TMSB10 TMSB4X TPD52L1 TPT1 TRMT112 TRMT5 TSPAN13 TUBA1B TUBA1C TUBB TUBB4B TUBG1 TXNIP UBA52 UBC UBL5 UGDH ZFP36 ZWINT
